Set: LPCAT1
Organism: Homo sapiens
Source: Harmonizome dataset CM4AI KOLF21J CRISPRi Gene Perturbation Atlas
Set type: gene perturbation
Association: gene-gene perturbation associations by differential expression of gene A following perturbation of gene B
Measurement: gene expression by RNA-seq
lysophosphatidylcholine acyltransferase 1. Lysophosphatidylcholine (LPC) acyltransferase (LPCAT; EC 2.3.1.23) catalyzes the conversion of LPC to phosphatidylcholine (PC) in the remodeling pathway of PC biosynthesis (Nakanishi et al., 2006 [PubMed 16704971]).[supplied by OMIM, May 2008] (NCBI Entrez Gene Database, 79888)

Increased expression (256):
HNF4A, FABP1, CELA3A, ZNF662, DGAT2L6, PGBDF, PNMA5, EHHADH, TMEM191B, LRRC57, CSTL1, NANOS2, IL22RA1, SERPINA11, SLCO1B3, SIX6, CARD16, SLC5A7, CHRND, WDR87, CTRC, ADGRE5, DUXB, SCN2B, PAX6,
DMRTC1B, SIGLEC5, ZAP70, IKZF3, GSTT2, KIAA1755, BTBD10, HRG, TPR, TWIST1, R3HDML, PITX3, BMP3, C8orf74, DPPA3, RSPO1, ASPA, GPR21, HCRTR2, NOTUM, ZNF556, TDRD6, MS4A15, SMIM5, TTLL8,
MRGPRX2, P2RY2, SPMIP11, AVPR1B, ST6GALNAC2, CAPN9, SRGN, GCSAM, KCND3, MS4A3, LRRN4CL, GPR85, PLEK2, ROPN1L, PMIS2, TCIM, TEKTL1, HSFX3, LITAFD, LOC124903372, SMIM31, EZHIP, SEPTIN12, MAJIN, ODAPH,
RTL5, FGFBP1, OOSP1, PGA4, OAS1, CAPN14, FOXD4, RAB44, ACTL10, HDC, ATP13A5, OR2A1, LOC390937, RGS9BP, MTNR1B, GGT5, C5orf52, UTS2, CCR3, GJD4, C1QL2, SLAMF7, SLC45A2, PGC, MEOX1,
FCER2, NXPE2, KLF17, CHRFAM7A, TIGD3, NIPAL4, MZB1, HUS1B, ALDH3B1, TRIM50, DRD2, AGXT2, OR52K1, CYP2A6, HHLA2, IL13RA2, REV3L, TIGIT, SPATA3, TFAP2A, MRGPRE, KCNA6, EXTL1, CST7, MUC17,
LYL1, ISL1, SEL1L2, MYH7B, LY6G6D, POU4F3, HPGDS, WNT10B, CCDC70, TEX26, EVI2A, NT5C1A, CRHBP, ZCCHC12, SIAH3, CHRNA1, CHRNA6, SAMD7, ITGB7, CPA1, TF, ZC3H12D, OR52N2, ANKRD2, BANF2,
PPEF2, PPP1R3A, CHRM4, TGM4, TGM3, LRRC74B, APOL6, ASAH2, TEX38, ZBED6, ANXA1, DMTN, PGM5, HEPACAM, ACSM1, BPIFC, USP17L2, ACSM4, NUTM2D, EFCAB14, THSD1, NR4A2, LSM12, ZNF280D, BCL9L,
TCEAL8, CCDC88C, BCLAF3, TBC1D16, TMED5, PPARGC1B, RGS2, IGSF9B, ANKRD52, TMEM178A, KPNA4, ZNFX1, ARHGEF11, RMP24, ANAPC5, USP4, POMGNT2, PDE6C, STRC, SRSF10, EXOC2, ZNF189, RFWD3, MRPS30, ERICH5,
GTF3C1, NBR1, IKBKE, USF2, ATP6V1H, UBXN2A, CNFN, UGT3A2, IRF2, ZNF724, SPIN2B, SORBS3, SIN3B, TRAPPC4, SUZ12, ZIK1, YBEY, C1orf159, CNTN3, FBXO11, ZNF646, SLC38A4, PRPF38B, ZNF827, NEURL1B,
ZNF140, CARHSP1, SERPINB1, BACH1, TPM4, HHIP, PRCP, SLC41A3, CDC25B, ZNF814, WDR3, MCOLN2, SENP7, MYB, SHROOM1, GPANK1, IFNAR2, OR2A5, IRAK1, JRKL, IL32, GAPDHS, ADRB2, RO60, TP53INP2,
KCNK7, PCSK1, WDR20, ZFP91, EPB41L3, CD58

Decreased expression (120):
PCDHGA5 DLX4 PRDX6 DGCR6L TBXA2R CLCN4 SLC22A3 C2CD2L ABT1 PHETA2 PLCXD3 PCSK4 TOM1L1 CYB561D1 CCDC8 LMTK3 MRPL55 VENTX INAFM2 FOXI2 PIWIL1 HRAS ACTR3C CLCNKA FXYD3
NDRG1 CPED1 ABCA8 FAM178B ATP8B4 OXT IL2RA MSX2 LEP C5AR2 LIMS3 LY6G6C PCDHGA2 KISS1 BDKRB1 OSR1 CTAGE9 LHFPL7 LRRN4 COX6A2 ANKRD33 RHEX GDF9 ZNF879 BCL2L11
MDN1 COX7A1 ASPG MLANA SKP1 NECAB2 BBS2 SQLE TBC1D12 LPL FSTL1 MTMR9 CNGA1 SIRT7 DIO1 KCNK10 FGF8 CFAP141 HCN1 SPATA6 EXOSC5 NDUFAF8 NEO1 DNAJB11 RRAGA
USP3 ZNF440 APELA C12orf42 LCP1 RPL6 NAGS TTC39A CD247 SETD1A ATP13A2 LPCAT1 ZNF587B TGOLN2 FADS1 CLDN12 ACSM6 TOP2B ZNF233 ENTREP2 TUBGCP2 RALGDS RAB26 FDFT1 CIAO3
ENOSF1 NINL GJA1 RRP15 ERLIN2 SYNPO SMPDL3A H4C12 LIG4 ZNF607 SCN1A CPN1 TMEM134 CHD6 DHODH ADAM8 YAF2 HGSNAT DCLRE1A LDLR
